Adenosine_HS-578T
Homo sapiens, Harmonizome dataset Tahoe Therapeutics Tahoe 100M Perturbation Atlas

Adenosine perturbation in HS-578T cell line (Tahoe Therapeutics)

Set type: drug perturbation
Association: gene-drug perturbation associations by differential expression of gene following drug perturbation
Measurement: gene expression by RNA-seq

Increased expression (100):
- VEGFA (vascular endothelial growth factor A)
- COL6A3 (collagen type VI alpha 3 chain)
- NDRG1 (N-myc downstream regulated 1)
- IGFBP3 (insulin like growth factor binding protein 3)
- LOXL2 (lysyl oxidase like 2)
- COL5A1 (collagen type V alpha 1 chain)
- PLEC (plectin)
- COL7A1 (collagen type VII alpha 1 chain)
- MYH9 (myosin heavy chain 9)
- ST3GAL1 (ST3 beta-galactoside alpha-2,3-sialyltransferase 1)
- NAV1 (neuron navigator 1)
- TGFBI (transforming growth factor beta induced)
- EGFR (epidermal growth factor receptor)
- JARID2 (jumonji and AT-rich interaction domain containing 2)
- RUNX1 (RUNX family transcription factor 1)
- PLOD2 (procollagen-lysine,2-oxoglutarate 5-dioxygenase 2)
- SPOCK1 (SPARC (osteonectin), cwcv and kazal like domains proteoglycan 1)
- TNS1 (tensin 1)
- SLC6A6 (solute carrier family 6 member 6)
- COL6A2 (collagen type VI alpha 2 chain)
- EEF1A1 (eukaryotic translation elongation factor 1 alpha 1)
- NAV2 (neuron navigator 2)
- MACF1 (microtubule actin crosslinking factor 1)
- SHB (SH2 domain containing adaptor protein B)
- DOCK5 (dedicator of cytokinesis 5)
- MSN (moesin)
- GRB10 (growth factor receptor bound protein 10)
- ANKH (ANKH inorganic pyrophosphate transport regulator)
- ITGA2 (integrin subunit alpha 2)
- CD44 (CD44 molecule (IN blood group))
- WWTR1 (WW domain containing transcription regulator 1)
- FAT1 (FAT atypical cadherin 1)
- MICAL2 (microtubule associated monooxygenase, calponin and LIM domain containing 2)
- ITGA5 (integrin subunit alpha 5)
- SEC61A1 (SEC61 translocon subunit alpha 1)
- BACE2 (beta-secretase 2)
- HIVEP2 (HIVEP zinc finger 2)
- ZBTB38 (zinc finger and BTB domain containing 38)
- SMAD3 (SMAD family member 3)
- ERRFI1 (ERBB receptor feedback inhibitor 1)
- MYO10 (myosin X)
- IL6 (interleukin 6)
- ITGA3 (integrin subunit alpha 3)
- PPFIBP1 (PPFIB scaffold protein 1)
- GFPT2 (glutamine--fructose-6-phosphate transaminase 2)
- BCAR3 (BCAR3 adaptor protein, NSP family member)
- ARHGAP22 (Rho GTPase activating protein 22)
- SDC2 (syndecan 2)
- EFNA5 (ephrin A5)
- NCOR2 (nuclear receptor corepressor 2)
- FAM219A (family with sequence similarity 219 member A)
- SIPA1L3 (signal induced proliferation associated 1 like 3)
- BRD2 (bromodomain containing 2)
- ECE1 (endothelin converting enzyme 1)
- STC1 (stanniocalcin 1)
- SPSB1 (splA/ryanodine receptor domain and SOCS box containing 1)
- TBC1D22A (TBC1 domain family member 22A)
- TRAM2 (translocation associated membrane protein 2)
- GLIS3 (GLIS family zinc finger 3)
- NHS (NHS actin remodeling regulator)
- AKAP12 (A-kinase anchoring protein 12)
- EIF4H (eukaryotic translation initiation factor 4H)
- RASA3 (RAS p21 protein activator 3)
- SETBP1 (SET binding protein 1)
- PHC2 (polyhomeotic homolog 2)
- PDE10A (phosphodiesterase 10A)
- ITPR1 (inositol 1,4,5-trisphosphate receptor type 1)
- LENG8 (leukocyte receptor cluster member 8)
- PLEKHA4 (pleckstrin homology domain containing A4)
- HSPA8 (heat shock protein family A (Hsp70) member 8)
- CMIP (c-Maf inducing protein)
- SH3PXD2B (SH3 and PX domains 2B)
- ABLIM3 (actin binding LIM protein family member 3)
- PPP1R15A (protein phosphatase 1 regulatory subunit 15A)
- HLA-B (major histocompatibility complex, class I, B)
- C1D (C1D nuclear receptor corepressor)
- FLNB (filamin B)
- YEATS2 (YEATS domain containing 2)
- MAP4K4 (mitogen-activated protein kinase kinase kinase kinase 4)
- MAD1L1 (mitotic arrest deficient 1 like 1)
- JAG1 (jagged canonical Notch ligand 1)
- CAPRIN2 (caprin family member 2)
- AGO2 (argonaute RISC catalytic component 2)
- SLC4A7 (solute carrier family 4 member 7)
- SLC22A23 (solute carrier family 22 member 23)
- CEP250 (centrosomal protein 250)
- ZMIZ1 (zinc finger MIZ-type containing 1)
- CST3 (cystatin C)
- HAS2 (hyaluronan synthase 2)
- ANGPTL4 (angiopoietin like 4)
- CLMP (CXADR like cell adhesion molecule)
- PTPRF (protein tyrosine phosphatase receptor type F)
- APP (amyloid beta precursor protein)
- SKI (SKI proto-oncogene)
- PLXNA1 (plexin A1)
- BNIP3 (BCL2 interacting protein 3)
- SPRED2 (sprouty related EVH1 domain containing 2)
- PTPRM (protein tyrosine phosphatase receptor type M)
- ANXA6 (annexin A6)
- KIAA1217 (KIAA1217)

Decreased expression (100):
- HSPA5 (heat shock protein family A (Hsp70) member 5)
- VIM (vimentin)
- GAPDH (glyceraldehyde-3-phosphate dehydrogenase)
- COL1A1 (collagen type I alpha 1 chain)
- SPARC (secreted protein acidic and cysteine rich)
- HSP90B1 (heat shock protein 90 beta family member 1)
- FN1 (fibronectin 1)
- CXCL8 (C-X-C motif chemokine ligand 8)
- COL1A2 (collagen type I alpha 2 chain)
- CANX (calnexin)
- UBC (ubiquitin C)
- PABPC1 (poly(A) binding protein cytoplasmic 1)
- CADM1 (cell adhesion molecule 1)
- PTMA (prothymosin alpha)
- ENO1 (enolase 1)
- FNDC3B (fibronectin type III domain containing 3B)
- TMSB10 (thymosin beta 10)
- AHNAK (AHNAK nucleoprotein)
- TPM4 (tropomyosin 4)
- SOD2 (superoxide dismutase 2)
- ALCAM (activated leukocyte cell adhesion molecule)
- DPYD (dihydropyrimidine dehydrogenase)
- POSTN (periostin)
- YWHAZ (tyrosine 3-monooxygenase/tryptophan 5-monooxygenase activation protein zeta)
- IER3 (immediate early response 3)
- HSP90AB1 (heat shock protein 90 alpha family class B member 1)
- TIMP3 (TIMP metallopeptidase inhibitor 3)
- CLIC4 (CLIC family member 4)
- SLC39A14 (solute carrier family 39 member 14)
- IL6ST (interleukin 6 cytokine family signal transducer)
- FBN1 (fibrillin 1)
- ZFAND3 (zinc finger AN1-type containing 3)
- RPL35A (ribosomal protein L35a)
- NAMPT (nicotinamide phosphoribosyltransferase)
- ZBTB20 (zinc finger and BTB domain containing 20)
- FTL (ferritin light chain)
- RPS8 (ribosomal protein S8)
- HNRNPA2B1 (heterogeneous nuclear ribonucleoprotein A2/B1)
- CTNNA1 (catenin alpha 1)
- NPM1 (nucleophosmin 1)
- TRAM1 (translocation associated membrane protein 1)
- PDIA3 (protein disulfide isomerase family A member 3)
- PSD3 (pleckstrin and Sec7 domain containing 3)
- TM4SF1 (transmembrane 4 L six family member 1)
- PKM (pyruvate kinase M1/2)
- CALU (calumenin)
- LOX (lysyl oxidase)
- RAD21 (RAD21 cohesin complex component)
- QKI (QKI, KH domain containing RNA binding)
- NAP1L1 (nucleosome assembly protein 1 like 1)
- SERPINE2 (serpin family E member 2)
- RPS6 (ribosomal protein S6)
- SEPTIN7 (septin 7)
- RBMS3 (RNA binding motif single stranded interacting protein 3)
- RPL19 (ribosomal protein L19)
- ANXA2 (annexin A2)
- PGK1 (phosphoglycerate kinase 1)
- BBX (BBX high mobility group box domain containing)
- MARCKS (myristoylated alanine rich protein kinase C substrate)
- TMSB4X (thymosin beta 4 X-linked)
- PTK2 (protein tyrosine kinase 2)
- PALLD (palladin, cytoskeletal associated protein)
- ZNF292 (zinc finger protein 292)
- YBX1 (Y-box binding protein 1)
- TOP2A (DNA topoisomerase II alpha)
- RHEB (Ras homolog, mTORC1 binding)
- UBR5 (ubiquitin protein ligase E3 component n-recognin 5)
- LOC112694756 (uncharaterized LOC112694756)
- SPAG9 (sperm associated antigen 9)
- TFPI (tissue factor pathway inhibitor)
- TFG (trafficking from ER to golgi regulator)
- EIF1 (eukaryotic translation initiation factor 1)
- RLF (RLF zinc finger)
- LMAN1 (lectin, mannose binding 1)
- RPS24 (ribosomal protein S24)
- RAB1A (RAB1A, member RAS oncogene family)
- B2M (beta-2-microglobulin)
- S100A6 (S100 calcium binding protein A6)
- RPL11 (ribosomal protein L11)
- LDHA (lactate dehydrogenase A)
- RPS27A (ribosomal protein S27a)
- RPL12 (ribosomal protein L12)
- PDE4D (phosphodiesterase 4D)
- LGALS1 (galectin 1)
- USP3 (ubiquitin specific peptidase 3)
- TAX1BP1 (Tax1 binding protein 1)
- HSP90AA1 (heat shock protein 90 alpha family class A member 1)
- RAB2A (RAB2A, member RAS oncogene family)
- CAV1 (caveolin 1)
- DSTN (destrin, actin depolymerizing factor)
- RPL26 (ribosomal protein L26)
- SDCBP (syndecan binding protein)
- RPL8 (ribosomal protein L8)
- ATP13A3 (ATPase 13A3)
- S100A10 (S100 calcium binding protein A10)
- POTEF (POTE ankyrin domain family member F)
- NUCKS1 (nuclear casein kinase and cyclin dependent kinase substrate 1)
- TPT1 (tumor protein, translationally-controlled 1)
- PTP4A2 (protein tyrosine phosphatase 4A2)
- WASF2 (WASP family member 2)
